Gene list: GPR123 knockdown 96h HT29
Species: Homo sapiens
Database: Enrichr library L1000 Kinase and GPCR Perturbations
Set type: genes differentially expressed after knockdown, knockout, mutation or overexpression of the named gene
Resource: https://clue.io/

Up-regulated or higher (300):
AAAS, ABCC10, ACKR1, ACKR5, ACTR10, ACVR1B, ADAM15, ADAM28, ADGRE5, ADH1C, ALG13, ALG6, APOBEC3F, APOC2, ARHGDIA, ARHGEF28, ARL4D, ATF6, ATP5MC2, ATXN8OS, AVL9, BAG4, BBS9, BICDL1, BNIP3,
BTD, BTN2A2, CA5A, CAD, CAPN10, CBX6, CCL21, CD40LG, CD5L, CD6, CDC50A, CDH20, CDKN1B, CDX1, CDX4, CHKA, CIITA, CLEC4E, CNOT7, CNR1, COLEC10, CPNE7, CPS1-IT1, CRBN, CSN3,
CSPG4, CTNNA3, CTNNBIP1, CXCL2, CXCR1, CYLC2, DDX28, DDX49, DHDDS, DHRS3, DNAAF11, DNAH6, DNAJC11, DNASE1L3, DYNC1H1, EBNA1BP2, EDA2R, EEF1AKMT2, EFCAB6, EIF2B1, ENTR1, EPHA3, ERBB2, ERN1, ERN2,
EXTL3, F13B, FAM117A, FAM174B, FBXL8, FCMR, FEN1, FES, FHOD1, FKBPL, FLT3LG, G3BP1, GABRR2, GARRE1, GATA3, GCGR, GEMIN4, GK, GMEB2, GMPS, GNL2, GOSR2, GPR137, GPRIN2, GRB10,
GRIN2A, GRM6, GTF3C2, GUCY1B2, H2AC11, HDAC5, HEMK1, HES1, HLA-E, HMGXB3, HOXC5, HPS6, HRAS, HS3ST3B1, IFNA17, IFNA7, IGHG1, IL33, INPP5B, INPP5D, INSL6, IRF2BP1, KCNAB3, KDM4B, KIF25,
KLF15, KLHL25, KLHL36, KLRD1, KMT2D, KRABD4, KREMEN2, LIPT1, LOC100129250, LOC100506653, LOC729164, LRRC17, LRRC8E, LTA, LTB4R, LUZP4, MAGEL2, MANBA, MASP2, MC2R, MCF2L2, MED15, MED27, MEF2A, MEGF9,
MEPE, MIER2, MMP1, MOK, MRAS, MRPL11, MRPS11, MRPS30, MST1, MTNR1A, MUC1, MYG1, N4BP2L2, NAA11, NAA40, NAP1L2, NASP, NCKIPSD, NCR1, NDUFA7, NDUFAF5, NEDD8, NEK3, NET1, NGRN,
NKX2-5, NLE1, NOP16, NOX3, NPAT, NPDC1, NPY4R, NRCAM, NTSR2, OR12D3, OR1F2P, OR2S2, OR3A3, OR6A2, OR7A17, P2RX5, P2RY4, PABPC3, PACRG, PAX1, PAX7, PCGF2, PDAP1, PDE8B, PDHA2,
PDK4, PEX13, PHGDH, PHLDB1, PIN1P1, PITPNM1, PKIG, PLOD1, PLSCR3, POT1, PPP1R14B, PPP5C, PQBP1, PRKAG2, PROX1, PRR34, PRRX2, PSG11, PSTPIP2, PUS1, PVALB, RASAL1, RASSF7, RBM19, RCC1,
REG1CP, REX1BD, RFX1, RGS6, RGSL1, RHPN1-AS1, RIMBP2, ROBO4, RPL24, RPL36, RPS14P3, RPS16, RPS23, RPS28, RPS6, RXFP3, SDHAF1, SH3GL1, SH3PXD2A, SLC17A7, SLC2A10, SLC30A3, SLC38A6, SLTM, SMAD3,
SMARCA1, SMARCA4, SMPDL3A, SMURF1, SOX21, SPHK2, SPP1, SSTR3, STAB2, STAP1, STOML1, SUGP1, SULT2A1, SUSD6, SYNRG, TAP2, TAT, TBX21, TCP11, TCTN1, TESMIN, TESPA1, TEX261, TF, TFCP2,
TFCP2L1, THG1L, TIAM1, TLN2, TMCO6, TMEM222, TMEM231, TMOD2, TOMM20, TP53BP1, TRAF2, TSSK1B, TTC9, TTPAL, TXNRD3, U2AF2, UBAC1, UBOX5, UGT2B4, ULBP1, ULK4, UTP14A, WIPF1, WWP2, ZNHIT3

Down-regulated or lower (300):
ACHE, ACOX1, ADAM7, ADAMTSL4, ADCY10, AKAP5, AKIP1, ALDH5A1, ALDOAP2, ANKRD34C, AOC4P, APBA2, ARHGAP1, ARHGEF7, ASPM, ATF7IP, ATOH1, ATP5PD, ATXN7L3B, AVPR2, AZGP1P1, BAIAP2L2, BCORL1, BMP8B, BRDT,
BRS3, BTNL8, C13ORF41, C9orf40, CACNA1A, CADM1, CAMK2A, CASP8, CCDC70, CCNB2, CCNT1, CDH8, CDKN2A-AS1, CEBPB, CELF1, CEP135, CEP295, CHMP4A, CLSTN3, CMKLR2, CNTN2, CNTN6, COL5A2, CPLANE1, CREB1,
CRTC1, CRYGC, CSF2, CST2, CST4, CUL5, CYB5B, CYP2A7P1, CYP2U1, CYP46A1, DDR1-DT, DDX10, DHX30, DNMT3L, DOCK5, DRICH1, DUOX1, DUSP21, DYNLT3, EHMT1, EMX1, ENO3, EPHA7, ERCC4, ETNK1,
EVI5, EVX1, EXOG, F10, FETUB, FIG4, FIRRM, FLJ11710, FLJ13224, FNDC8, FOXD2, FOXP3, FTH1P5, GABRA3, GABRG3, GCNT4, GNAL, GNL3LP1, GNPTAB, GP1BB, GP6, GPR107, GPR135, GPR32, GRK1,
GRM1, GRM5, GRM7, GSG1, H3-3B, HDAC3, HEXA-AS1, HNF4A, HNF4G, HPCAL4, HRC, HRK, HSPA8, HSPG2, IBA57, ICE2, IFNA10, IFT57, IGSF9B, IL12A, INTS7, IQCE, JAG2, JMJD6, KATNIP,
KCNIP2, KCNK10, KLF10, KLHL23, KPLCE, LARGE1, LENEP, LOC100130331, LOC100130741, LOC284244, LPAL2, MAPRE1, MAPRE3, MBL1P, MED18, MEGF6, METTL5, MFF, MFSD11, MMRN2, MORC1, MS4A2, MSI1, MTO1, MYH15,
MYOZ1, NABP1, NDST4, NECTIN1, NEU2, NEUROD2, NF1, NFYA, NKX2-8, NMBR, NPHP1, NPHS1, NUP107, NUP205, ONECUT2, OPRPN, OR10H1, OR2B2, OR2H1, OR2H2, OTULINL, PCDHGB5, PDCL, PDE6G, PDX1,
PF4V1, PGC, PGGT1B, PIGH, PIKFYVE, PKD1, PKP4, PLAAT2, PLAC4, PPIP5K2, PPP1R3A, PPP2R3A, PRDM13, PRKAA2, PRM1, PRR11, PSD4, PSMD12, PXMP2, PYGO1, R3HDM2, RASAL2, RASSF8, RBMXL2, RCOR1,
REEP1, REL, RFX3, RGS9, RHEB, RHOT2, RPL23AP53, RPL3L, RPL7, RSPH6A, RSU1, RTL10, RUNX2, RWDD1, RXYLT1, S100A3, SAA3P, SAP30BP, SBSPON, SCN2B, SEMA4F, SENP5, SIRT5, SLC35A1, SLC35E3,
SLC48A1, SLC4A7, SLC8A1, SMARCC2, SMG1, SMPX, SNCG, SNIP1, SNX16, SORCS3, SPACA1, SPAG1, SPANXC, SSX3, SSX7, ST8SIA2, STK32B, SUZ12P1, SYNPO2L, TACR2, TAOK3, TAPT1, TAS2R4, TAS2R7, TAS2R9,
TCP10L3, TDO2, TEP1, TET3, TEX13B, THAP1, THNSL1, TMSB15A, TNR, TOP3A, TPM3, TPSG1, TRAPPC14, TRDN, TSPY1, TTC39A, TUBAL3, TUBG2, TULP2, UBR4, UCP3, ULK1, USP9X, VIPR2, VPS8,
VSIG10, WDR47, WFDC8, WNT8B, XRCC1, YARS2, YEATS2, ZBTB33, ZC3H7B, ZDHHC13, ZDHHC6, ZIC4, ZKSCAN3, ZMYND8, ZNF136, ZNF174, ZNF215, ZNF225, ZNF250, ZNF442, ZNF484, ZNF665, ZNF668, ZNF696, ZSCAN2
